Gene set: LJP007 PC3 24H-cabozantinib-10
Species: Homo sapiens
Database: Enrichr library LINCS L1000 Chem Pert
Set type: genes differentially expressed after treatment with a drug or compound
Resource: https://clue.io/

Up-regulated or higher (45):
AGR2, ALCAM, ALDH2, AQP3, ARHGEF40, C2CD2, CA1, CD55, CDK14, CEACAM6, CLIC3, CLIC5, CRABP1, CSRP1, CXCL13, CXCL5, FADS1, FZD7, GAL, GPRC5A, GREM1, HMGCS1, IGHM, IGKC, ISG20,
ITGB5, KRT18, KRT8, LDLR, LIMCH1, MEIS1, NAV2, PIK3C2B, PLAT, S100P, SERPINB1, SIK1, SRGN, STK26, SYBU, TMEM41B, TNS3, TSPAN13, TSPAN3, WIPI1

Down-regulated or lower (27):
AKR1C3 ALDH7A1 CHN2 COL1A2 CPVL EMX2 ENPEP ENPP2 ETS1 HDGFL3 HLA-DPB1 HSP90AB1 HSPA8 HSPH1 HTRA1 KCTD12 KRT14 KRT5 NPTX2 NRN1 PFN2 PGAM1 POLR2I STMN1 TGFBR3
TYMS VDAC1
